Organism: Homo sapiens
Source: Harmonizome dataset NIBR DRUG-seq U2OS MoA Box Gene Expression Profiles
Set type: drug perturbation
Association: gene-drug perturbation associations by differential expression of gene following drug perturbation
Measurement: gene expression by RNA-seq

Increased expression (2):
CCT7, PLAC8

Gene list: BC-03-OQ01_10uM
Dose=10uM, C.I. Natural Red 20, Apoptosis Inducers;Drugs Acting on Chemokine Receptors;Non-Steroidal Antiinflammatory Drugs;Angiogenesis Inhibitors;TNF Expression Inhibitors targeting PKM (Novartis, 5208)
Link: https://pubchem.ncbi.nlm.nih.gov/compound/5208
